Organism: Homo sapiens
Source: Enrichr library LINCS L1000 Chem Pert
Set type: genes differentially expressed after treatment with a drug or compound
Resource: https://clue.io/

Up-regulated or higher (82):
- AAK1 (AP2 associated kinase 1)
- ABI2 (abl interactor 2)
- ACBD3 (acyl-CoA binding domain containing 3)
- ACTL7A (actin like 7A)
- ALDOB (aldolase, fructose-bisphosphate B)
- ALMS1 (ALMS1 centrosome and basal body associated protein)
- ALOX5AP (arachidonate 5-lipoxygenase activating protein)
- AMT (aminomethyltransferase)
- AMZ2 (archaelysin family metallopeptidase 2)
- ANKRD12 (ankyrin repeat domain 12)
- APEH (acylaminoacyl-peptide hydrolase)
- ARHGAP26 (Rho GTPase activating protein 26)
- ARPC2 (actin related protein 2/3 complex subunit 2)
- ATXN1 (ataxin 1)
- BAHD1 (bromo adjacent homology domain containing 1)
- BMP3 (bone morphogenetic protein 3)
- CASKIN2 (CASK interacting protein 2)
- CCL17 (C-C motif chemokine ligand 17)
- CCR3 (C-C motif chemokine receptor 3)
- CD81 (CD81 molecule)
- CDC16 (cell division cycle 16)
- CDK10 (cyclin dependent kinase 10)
- CEP97 (centrosomal protein 97)
- CLN3 (CLN3 lysosomal/endosomal transmembrane protein, battenin)
- DDX4 (DEAD-box helicase 4)
- DICER1 (dicer 1, ribonuclease III)
- DNTTIP2 (deoxynucleotidyltransferase terminal interacting protein 2)
- DVL1 (dishevelled segment polarity protein 1)
- EIF4B (eukaryotic translation initiation factor 4B)
- EP300 (EP300 lysine acetyltransferase)
- EXO5 (exonuclease 5)
- FBXO9 (F-box protein 9)
- FLJ42627 (uncharacterized LOC645644)
- FOXN3 (forkhead box N3)
- GJB3 (gap junction protein beta 3)
- GPATCH1 (G-patch domain containing 1)
- HACL2 (2-hydroxyacyl-CoA lyase 2)
- HOXB8 (homeobox B8)
- HSP90B1 (heat shock protein 90 beta family member 1)
- HSPH1 (heat shock protein family H (Hsp110) member 1)
- IFT81 (intraflagellar transport 81)
- IGFBP1 (insulin like growth factor binding protein 1)
- IGHM (immunoglobulin heavy constant mu)
- IL27RA (interleukin 27 receptor subunit alpha)
- IL6ST (interleukin 6 cytokine family signal transducer)
- IPO7 (importin 7)
- ITGA8 (integrin subunit alpha 8)
- KAT7 (lysine acetyltransferase 7)
- KCND3 (potassium voltage-gated channel subfamily D member 3)
- KCNK10 (potassium two pore domain channel subfamily K member 10)
- KCNN4 (potassium calcium-activated channel subfamily N member 4)
- LAX1 (lymphocyte transmembrane adaptor 1)
- LDLRAP1 (low density lipoprotein receptor adaptor protein 1)
- LOXL1 (lysyl oxidase like 1)
- MELK (maternal embryonic leucine zipper kinase)
- METTL4 (methyltransferase 4, N6-adenosine)
- MPZL1 (myelin protein zero like 1)
- NALF2 (NALCN channel auxiliary factor 2)
- NFKBIB (NFKB inhibitor beta)
- NR0B1 (nuclear receptor subfamily 0 group B member 1)
- NR0B2 (nuclear receptor subfamily 0 group B member 2)
- NRF1 (nuclear respiratory factor 1)
- NRIP3 (nuclear receptor interacting protein 3)
- OAS1 (2'-5'-oligoadenylate synthetase 1)
- PBX1 (PBX homeobox 1)
- PDGFRA (platelet derived growth factor receptor alpha)
- PLXDC1 (plexin domain containing 1)
- PMEPA1 (prostate transmembrane protein, androgen induced 1)
- POLD4 (DNA polymerase delta 4, accessory subunit)
- PRPF18 (pre-mRNA processing factor 18)
- PRY (PTPN13 like Y-linked)
- PTK2B (protein tyrosine kinase 2 beta)
- PXDC1 (PX domain containing 1)
- RFPL2 (ret finger protein like 2)
- RPAP1 (RNA polymerase II associated protein 1)
- RRP1B (ribosomal RNA processing 1B)
- SLC22A1 (solute carrier family 22 member 1)
- SLC27A3 (solute carrier family 27 member 3)
- SYNGR3 (synaptogyrin 3)
- TCF12 (transcription factor 12)
- WASHC3 (WASH complex subunit 3)
- ZNF586 (zinc finger protein 586)

Down-regulated or lower (59):
PAGR1, CCKBR, TP53BP1, CFAP298, FDFT1, NUS1P3, BAZ2A, CAD, AKIRIN2-AS1, ERN1, KRT84, RAC2, RADX, ATXN2L, MBD2, FTSJ1, FAM234B, BIN3-IT1, ALPL, CSNK2A1, ADAMTS7, CREBBP, IGF2BP2, CAMK1G, CPA2,
CALU, CTTN, DPT, HBS1L, FAIM, MAPKAPK2, ISL1, C1orf35, CEP135, RAI14, ESRP2, ANAPC5, CPN2, IKBKB, FPGS, COCH, PPFIBP2, COPE, DNAJC22, ATXN10, ARHGAP28, CD44, LOX, GOLPH3, CD55,
CCL18, AKR1A1, GHRHR, CPS1, RECK, GABBR2, ALDH7A1, CTDSP1, CDC42BPA

Gene set: CPC009 HA1E 6H-BRD-K42489623-10.0
